paclitaxel DB01229 human GSE19136 sample 2576
Homo sapiens, Enrichr library Drug Perturbations from GEO

Study: GSE19136
Set type: genes differentially expressed after treatment with a drug or compound
Resource: http://www.ncbi.nlm.nih.gov/geo/

Up-regulated or higher (240):
FTH1, MTHFD1, CSTB, SNRPD2, UGDH, NOP58, PCNA, ATP13A3, ITGAV, RPL27, YWHAQ, LDHB, RPS9, CCT5, RPL19, GOLT1B, DPM1, TUBB4B, GSTO1, HNRNPR, IARS1, TMSB10, EEF1A1P9, RPS14P3, MORF4L1,
PEA15, SERPINE1, CCL2, SNRPF, POSTN, GARS1, HIF1A, TMEM126B, MT-CO2, KARS1, PLPP3, RTRAF, LOC100507328, LYPLA1, SELENOF, MT2A, LOC100505937, NME1-NME2, SPRY2, RPS27, TUBA1B, HERPUD1, UBC, PDCD10, RPS18,
ADAMTS1, DAZAP1, GCSHP5, ATP1B3, TUBB6, PSMD14, GNG10, TCEAL9, RAN, RPS3A, SNRPG, YBX1, NDUFA12, POMP, GTF3A, PSMA5, MRPL3, RPS13, NME1, LOC100505584, ATP5F1B, C1QBP, TUBA1C, RBMS1, FKBP11,
RPS16, PPIA, SRXN1, DAD1, BLOC1S5, ERH, VDAC2, EEF1B2, HSPD1, SAT1, MT-ND3, NDUFAB1, TMEM126A, RAB1A, MYL12B, PFN1, BANF1, HNRNPA1, STEAP1, RPL26, TUBB3, CFL1, NCKAP1, MRFAP1, PTGR1,
BZW2, EIF5A, HSPA8, MSN, TOMM6, SRP19, MIR4435-2HG, CCT6A, NEDD8, RPL41, PRDX1, MYC, OAZ1, TNFRSF12A, PPIL1, PSMA4, IER3, NDUFS6, IRAK1, PSMA6, PSMG1, AKR1C1, RPS27A, ARF4, MT-ND2,
COX7A2, COXFA4, KLF6, YWHAB, ITGA2, PRELID1, ATIC, MMP1, SOD2, ANK3, RPS26, RPLP0, RPLP0P6, MT-ND4, SLC7A11, ANXA2, PPA1, YWHAG, TMA7, SRP9, TXNL4A, CMSS1, RPS27L, LAMTOR5, MIR100HG,
HNRNPK, OSTC, GLRX2, SLC25A5, CYCS, RPL18AP3, ODC1, NAA20, HNRNPA1P10, OCIAD2, SEC61G, MRPL15, RPS12, DDX39A, UQCRQ, NDUFAF2, EIF1AX, TMEM14C, RPSA, TXN, LTBP2, ANXA5, PCOLCE2, TXNRD1, CDK2AP1,
EBNA1BP2, SLIRP, PARK7, RPS25, NEK7, RTN4, MT-ATP6, RPL37A, CCN1, RPS29, NARS1, S100A16, TUBA1A, SNHG6, SPCS1, FTH1P5, TMEM158, UQCRH, HNRNPAB, MALAT1, RPL7A, ATP5MK, DCAF6, RPL36AL, NDUFB9,
IL6, SNRPD1, PHLDA1, TFPI2, TM4SF1, SEC13, TUBB, ANXA2P2, TALDO1, RPL9, CTSL, HSPE1, ARPC2, SEC61B, CAPN2, GLRX, PSMD2, PALM2AKAP2, SELENOS, TFRC, HINT1, BCAR3, TOMM5, CCT2, PRG4,
LSM7, RPS2, RACK1, ATP6V0B, CCT3, HSP90AA1, BOLA3, RPL35, CYSTM1, NOP10, RND3, EMP3, ANXA1, EIF4A1, NHP2

Down-regulated or lower (359):
ANGPTL4, SLC40A1, YPEL5, IGFBP5, RAB13, GEM, RPL3, BGN, HILPDA, ITGA5, CFD, ACTA2, GABARAPL1, DSTN, AEBP1, ETS2, TPT1, PDGFRB, EIF3L, MGP, CSDE1, HUWE1, SNURF, MEF2C, IGFBP7,
TNFAIP6, GABARAPL2, PTGIS, MFAP2, OSBPL9, VCAN, ITM2B, GPX4, IL1R1, ALDOA, EGR1, DUSP1, HMOX1, APLP2, RASSF3, HLA-DRB3, SPARCL1, ITGA8, PPP1CC, HLA-B, NET1, RGS5, HLA-C, COL3A1, CHMP3,
BHLHE40, BTG1, PFN2, RPS3, ACTN1, CD99, CTSK, RLF, RBPMS, GNAS, SERPINF1, ALDH2, GPX3, GJA1, DDIT4L, FMOD, SERINC1, PCYOX1, RPL8, TAGLN, GPX1, DPYSL2, PYGL, ANKRD37, TOMM7,
FLNA, PFKP, FN1, MXI1, RPL15, G0S2, IGFBP6, H3P6, FILIP1L, MFAP4, UQCRB, COLEC12, RPL23, DEPP1, FBXO16, TMEM45A, SLC25A6, KANK2, SELENOP, ATF4, STIMATE, IFITM3, CCDC80, SPP1, PGM1,
PPP1R3C, PFKFB3, COL4A2, IFITM2, ADM, PCBP1, JAG1, MAFF, SELENOW, MYL9, RPL34, RPL11, TPI1, EFEMP1, AKAP12, MAFB, NDRG1, GABARAP, ST13, SPOCK1, DPYSL3, CD14, RPL21, IGFBP3, HLA-DRB5,
SH3BGRL, GOLGA8H, MRPS6, SERPING1, KMT2E, VEGFA, HSPB1, DDIT4, OLFML2B, ZFAS1, NFKBIA, ARRDC3, RNASE4, SLC5A3, PAM, RPL13A, FHL1, RPS4X, CCDC3, RPS4Y1, RPS23, IGFBP4, APOD, PFDN5, RGS2,
BEX3, SORBS1, NACA, TNS3, NDUFB4, PKM, ADD3, EIF1, RPS21, SMAD7, PJA2, SMIM19, LMOD1, CEBPB, CPE, TNFRSF1A, ACTG2, OGN, COXFA4L2, EID1, HTR2B, PLN, GBE1, NFIL3, PALLD,
CRIP2, SGCE, CYFIP1, EMP2, NOP53, IRAG1, ALDH1A1, HLA-DRA, CLU, RPS5, PPP1CB, RPL30, PLAT, ATRAID, PMEPA1, CCNI, TPM2, HSPA1B, COL4A1, LRRC17, CD163, CNN1, NUPR1, PTTG1IP, HTRA1,
FAM162A, S100A4, C1S, PKIG, IGFBP2, LXN, CA9, EIF3H, YBX3, ANAPC16, IFITM1, HLA-A, DYNC1LI2, RNASEK, GBP2, RPL4, LIMCH1, SMIM3, NDUFA1, ERRFI1, RCAN2, RPL22, NARF, SFRP2, PROS1,
C12orf75, PGAM1, LDHA, HLA-DRB1, TIMP2, ZFP36, LTBP1, HLA-E, WWTR1, ENO2, AK4, ZEB1, B2M, BNIP3, ALDH1A3, NAP1L1, TWSG1, ADI1, ALDOC, SOD1, IGBP1, GADD45A, SYNPO, CTNNAL1, CD81,
S100A10, MYH10, EIF4B, SULF1, MYH11, ENO1, NOTCH3, PGK1, TRIOBP, SERPINA3, PDLIM3, MXRA7, ARLN, EIF3E, CSRP2, EIF3D, SRPX, DCN, CCN2, GLT8D2, ACTC1, TCEAL2, C1R, PSAP, MIR1244-3,
ADH1B, EEF1G, CEBPD, COL1A2, NPC2, EPB41L4A-AS1, ATG14, ZNF395, AKR1C3, FGF7, SOD3, PLOD2, CCN5, NIBAN1, TFPI, IGF1, COL6A3, RARRES1, PNRC1, MYL6, GPI, NBPF14, CASQ2, PDLIM1, TGFBI,
ARL6IP1, CHSY1, TNS1, BNIP3L, C11orf96, NBL1, GAPDH, FBN1, RPL13AP6, ACTB, SCRG1, ZCCHC24, SLC39A14, CRISPLD1, AOC3, NOTCH2NLA, ID2, WAC, SDCBP, ANP32B, LHFPL6, GADD45B, MIF, ARL6IP5, COL1A1,
THBS2, WBP1L, DARS1, A2M, CCNG1, HIPK3, TMEM59, MRPS21, RPS6, H2AC19, RYBP, ITPR1, DDR2, HSPA1A, RPL35A, TXNIP, LUM, SERINC3, TGM2, ADIRF, UGP2, EEF2, RAP1B, SYNE3, INSIG2,
PRELP, MGAT5, COL6A2, SPARC, BASP1, SEC31B, SMOC2, ACTG1, CP
